BRD-A25337146_-666_HCC515_6.0_h_10.0_um
Homo sapiens, Harmonizome dataset LINCS L1000 CMAP Signatures of Differentially Expressed Genes for Small Molecules

Set type: small molecule perturbation
Association: gene-small molecule associations by differential expression of gene following small molecule perturbation
Measurement: gene expression by L1000 assay

Increased expression (57):
- CD14 (CD14 molecule)
- AKR1B10 (aldo-keto reductase family 1 member B10)
- STAB1 (stabilin 1)
- AKR1C1 (aldo-keto reductase family 1 member C1)
- AKR1C2 (aldo-keto reductase family 1 member C2)
- AKT3 (AKT serine/threonine kinase 3)
- GALC (galactosylceramidase)
- RGS20 (regulator of G protein signaling 20)
- PLAU (plasminogen activator, urokinase)
- EFHD1 (EF-hand domain family member D1)
- MMP14 (matrix metallopeptidase 14)
- TRD (T cell receptor delta locus)
- CLTC (clathrin heavy chain)
- CHST15 (carbohydrate sulfotransferase 15)
- HSPA8 (heat shock protein family A (Hsp70) member 8)
- PTPRK (protein tyrosine phosphatase receptor type K)
- GCLM (glutamate-cysteine ligase modifier subunit)
- HSPA1A (heat shock protein family A (Hsp70) member 1A)
- 1060P11.3
- ALDH6A1 (aldehyde dehydrogenase 6 family member A1)
- COL5A2 (collagen type V alpha 2 chain)
- BAG3 (BAG cochaperone 3)
- HSD17B6 (hydroxysteroid 17-beta dehydrogenase 6)
- P4HA2 (prolyl 4-hydroxylase subunit alpha 2)
- NOTCH3 (notch receptor 3)
- PTK2 (protein tyrosine kinase 2)
- HSPA6 (heat shock protein family A (Hsp70) member 6)
- CD163 (CD163 molecule)
- GCLC (glutamate-cysteine ligase catalytic subunit)
- SCPEP1 (serine carboxypeptidase 1)
- CES1 (carboxylesterase 1)
- CSRP1 (cysteine and glycine rich protein 1)
- COL6A2 (collagen type VI alpha 2 chain)
- ABHD4 (abhydrolase domain containing 4, N-acyl phospholipase B)
- HSPH1 (heat shock protein family H (Hsp110) member 1)
- CCL5 (C-C motif chemokine ligand 5)
- HMOX1 (heme oxygenase 1)
- UCHL1 (ubiquitin C-terminal hydrolase L1)
- RTN1 (reticulon 1)
- SAT1 (spermidine/spermine N1-acetyltransferase 1)
- TRDV3 (T cell receptor delta variable 3)
- KRT16 (keratin 16)
- MMP11 (matrix metallopeptidase 11)
- DNAJB1 (DnaJ heat shock protein family (Hsp40) member B1)
- PIR (pirin)
- ME1 (malic enzyme 1)
- SERPINH1 (serpin family H member 1)
- NR0B1 (nuclear receptor subfamily 0 group B member 1)
- DNAJB6 (DnaJ heat shock protein family (Hsp40) member B6)
- PMP22 (peripheral myelin protein 22)
- GATA3 (GATA binding protein 3)
- RCBTB2 (RCC1 and BTB domain containing protein 2)
- COL1A1 (collagen type I alpha 1 chain)
- ASPN (asporin)
- APOD (apolipoprotein D)
- HSP90AB1 (heat shock protein 90 alpha family class B member 1)
- DAAM2 (dishevelled associated activator of morphogenesis 2)

Decreased expression (40):
TBC1D9, LTF, LYZ, CYB561, ZNF586, ADAMTS1, MINDY1, COASY, HES1, CRK, TSPAN8, SRPX, DCK, TFPI, TIMM9, STAT3, TUBB2B, MGLL, ANXA3, ROBO1, PLK1, TNFRSF10B, CCNG2, OXTR, TIPARP,
TSPAN13, BAMBI, MARCKS, G0S2, EPN2, RFX5, GPX1, LYPLA1, CFI, PLAGL1, CCND2, CD59, TGFBR2, AKIRIN1, RPS11
